# CPC002 PC3 24H-anisomycin-10.0

Organism: Homo sapiens
Source: Enrichr library LINCS L1000 Chem Pert
Set type: genes differentially expressed after treatment with a drug or compound
Resource: https://clue.io/

Up-regulated or higher (108):
- DDX31 (DEAD-box helicase 31)
- ATXN10 (ataxin 10)
- CASP6 (caspase 6)
- COCH (cochlin)
- PNP (purine nucleoside phosphorylase)
- ARHGEF17 (Rho guanine nucleotide exchange factor 17)
- PPFIA4 (PPFI scaffold protein A4)
- SRCAP (Snf2 related CREBBP activator protein)
- HAX1 (HCLS1 associated protein X-1)
- ARHGAP28 (Rho GTPase activating protein 28)
- ARID4A (AT-rich interaction domain 4A)
- LAP3 (leucine aminopeptidase 3)
- ATP2B1 (ATPase plasma membrane Ca2+ transporting 1)
- ADAMTS7 (ADAM metallopeptidase with thrombospondin type 1 motif 7)
- CHD8 (chromodomain helicase DNA binding protein 8)
- DTNA (dystrobrevin alpha)
- SYK (spleen associated tyrosine kinase)
- UBE2C (ubiquitin conjugating enzyme E2 C)
- ABCF2 (ATP binding cassette subfamily F member 2)
- CPB2 (carboxypeptidase B2)
- HOMER2 (homer scaffold protein 2)
- FAM174C (family with sequence similarity 174 member C)
- BCR (BCR activator of RhoGEF and GTPase)
- EFHD1 (EF-hand domain family member D1)
- ENPP1 (ectonucleotide pyrophosphatase/phosphodiesterase 1)
- RAB3GAP2 (RAB3 GTPase activating non-catalytic protein subunit 2)
- RBMS1 (RNA binding motif single stranded interacting protein 1)
- NFIB (nuclear factor I B)
- DDX28 (DEAD-box helicase 28)
- NOS3 (nitric oxide synthase 3)
- ADCYAP1 (adenylate cyclase activating polypeptide 1)
- TAF1A (TATA-box binding protein associated factor, RNA polymerase I subunit A)
- TAF6 (TATA-box binding protein associated factor 6)
- BAP1 (BRCA1 associated deubiquitinase 1)
- CFH (complement factor H)
- NPC1 (NPC intracellular cholesterol transporter 1)
- LEPR (leptin receptor)
- JPT2 (Jupiter microtubule associated homolog 2)
- PPP1CC (protein phosphatase 1 catalytic subunit gamma)
- CALU (calumenin)
- SMNDC1 (survival motor neuron domain containing 1)
- TBC1D1 (TBC1 domain family member 1)
- EZH2 (enhancer of zeste 2 polycomb repressive complex 2 subunit)
- PRCP (prolylcarboxypeptidase)
- PHKB (phosphorylase kinase regulatory subunit beta)
- CCL25 (C-C motif chemokine ligand 25)
- CD4 (CD4 molecule)
- AP1S1 (adaptor related protein complex 1 subunit sigma 1)
- AP2S1 (adaptor related protein complex 2 subunit sigma 1)
- CLN8 (CLN8 transmembrane ER and ERGIC protein)
- NOX4 (NADPH oxidase 4)
- NUBP2 (NUBP iron-sulfur cluster assembly factor 2, cytosolic)
- PCK2 (phosphoenolpyruvate carboxykinase 2, mitochondrial)
- PLCE1 (phospholipase C epsilon 1)
- CCDC59 (coiled-coil domain containing 59)
- GYG2 (glycogenin 2)
- HFE (homeostatic iron regulator)
- PPP2R5D (protein phosphatase 2 regulatory subunit B'delta)
- BAG4 (BAG cochaperone 4)
- CCND2 (cyclin D2)
- BLVRB (biliverdin reductase B)
- GAPVD1 (GTPase activating protein and VPS9 domains 1)
- ELAVL1 (ELAV like RNA binding protein 1)
- KCTD14 (potassium channel tetramerization domain containing 14)
- ADCY2 (adenylate cyclase 2)
- ABCA5 (ATP binding cassette subfamily A member 5)
- GRM5 (glutamate metabotropic receptor 5)
- LSM14A (LSM14A mRNA processing body assembly factor)
- ATXN1 (ataxin 1)
- NABP1 (nucleic acid binding protein 1)
- LRPAP1 (LDL receptor related protein associated protein 1)
- ATP1A1 (ATPase Na+/K+ transporting subunit alpha 1)
- HAVCR1 (hepatitis A virus cellular receptor 1)
- APOE (apolipoprotein E)
- DKK3 (dickkopf Wnt signaling pathway inhibitor 3)
- EI24 (EI24 autophagy associated transmembrane protein)
- RAD50 (RAD50 double strand break repair protein)
- DCAF11 (DDB1 and CUL4 associated factor 11)
- EDA (ectodysplasin A)
- APLNR (apelin receptor)
- RASA1 (RAS p21 protein activator 1)
- CLDN7 (claudin 7)
- QKI (QKI, KH domain containing RNA binding)
- NEMP1 (nuclear envelope integral membrane protein 1)
- ITCH (itchy E3 ubiquitin protein ligase)
- PWP1 (PWP1 homolog, endonuclein)
- AMDHD2 (amidohydrolase domain containing 2)
- EMC7 (ER membrane protein complex subunit 7)
- DYRK1B (dual specificity tyrosine phosphorylation regulated kinase 1B)
- NPAS2 (neuronal PAS domain protein 2)
- HTT (huntingtin)
- C11orf71 (chromosome 11 open reading frame 71)
- GABRB3 (gamma-aminobutyric acid type A receptor subunit beta3)
- PDE4DIP (phosphodiesterase 4D interacting protein)
- UBQLN2 (ubiquilin 2)
- CD59 (CD59 molecule (CD59 blood group))
- FRY (FRY microtubule binding protein)
- FBLN1 (fibulin 1)
- OGFRL1 (opioid growth factor receptor like 1)
- HS2ST1 (heparan sulfate 2-O-sulfotransferase 1)
- SMC1A (structural maintenance of chromosomes 1A)
- COPZ2 (coat protein complex I subunit zeta 2)
- RENBP (renin binding protein)
- KLK3 (kallikrein related peptidase 3)
- ARSD (arylsulfatase D)
- ARF3 (ARF GTPase 3)
- TM4SF1 (transmembrane 4 L six family member 1)
- GLO1 (glyoxalase I)

Down-regulated or lower (179):
ATG4A, DUSP4, CRY2, KNL1, IFRD2, ADORA3, ATXN7L1, DHRS2, ZNHIT2, CACYBP, CDKL3, COL5A1, FOLH1, ADGRA2, ISG20, RECK, CNTNAP1, AKAP1, SRC, CASKIN2, PSME2, RBM15B, CEACAM5, EP300, PTGER4,
KNG1, CDH6, CANT1, ZSCAN2, AKAP10, CDKL5, CRK, FRMPD4, STXBP2, FAM222B, ZSCAN18, ACTB, DECR2, DEGS1, PAK6, ZNF783, CTNNA1, DIAPH1, KIT, COPB2, CASP7, ATP6V1D, CNOT4, ANKRD12, FLJ11292,
KDSR, ASS1, ZDHHC6, BCLAF1, ATP5MG, BACE2, ADO, RPL39L, CHRNG, IARS2, TOP2A, ACTR5, NUS1P3, GABRP, DNPH1, PCNX4, HSD17B12, C19orf53, APEH, C2orf68, ARL1, CAPN3, ZNHIT6, STAT5B, FXR2,
CALR, FANCE, EML3, HNRNPDL, LYRM1, CABP5, KANSL1L, DNASE2, ZC2HC1C, FLT1, HLTF, FZD7, CTNND1, CFAP410, PTK2, MAN2B1, LSR, ARF4, CDH18, AMZ2, DMD, DUSP3, CLTC, TERF2IP, POLG2,
TSPAN4, DAXX, DNAJC1, TFG, FBXL6, DYNC2LI1, CENPC, GNB1, CEP97, GABBR1, NCKAP1, CADM4, ASB4, APAF1, CAPNS1, ASB8, CLTCL1, CASP3, GUCY1A2, LINC00574, P2RY13, MOG, ARHGAP25, ZNF862, DCK,
HFE, ZSCAN12, ELMO1, DNAJC9, DIO3, CES3, HILPDA, PPP1R13B, CAPRIN1, HOOK1, TEDC2, PIK3R3, ELP4, ABCA2, FH, EVA1B, HSPH1, BAD, LBR, NUP133, BEGAIN, RRP8, HEBP1, CDC16, FIS1,
CD81, ESRRA, CRISP3, OXSM, MYL9, CLTB, TIMM17B, CAMK2B, CYP2W1, EIF3H, ZNF79, ANKRD2, TMEM258, CRTC3, GLOD4, ADGRE3, CRYBB1, CEP135, C2CD2, DAG1, SNCA, GAPDH, GABPB1-IT1, MACF1, CHIC2,
HCAR3, MAPKAPK2, APEX1, AFF1
